Gene set: Stabilization Nik Suppresses Mll-Af9-Induced GSE97389 1
Species: Mus musculus
Database: Enrichr library RNAseq Automatic GEO Signatures Mouse
Study: GSE97389
Set type: genes differentially expressed between conditions of a GEO RNA-seq study

Up-regulated or higher (250):
a, Abcb10, Abtb3, Acaa2, Adamts6, Afap1, Agps, AI464131, Aldh4a1, Angptl4, Ankrd13a, Ankrd13b, Arap2, Armh4, Atg9a, Atp1a3, Atp2b4, Atrn, B3gnt5, B4galt6, Bag2, Bcl2, Bid, Bltp3a, Bltp3b,
Bphl, C1qtnf12, Ca12, Carm1, Cask, Casz1, Cbx8, Ccm2l, Cd24a, Cd300lb, Cd40lg, Cd84, Cd93, Cdc6, Cdk5r1, Cdkn1a, Celsr1, Cemip2, Cenpv, Cep85l, Cerk, Cldn15, Clec7a, Col19a1, Cpeb2,
Cracr2b, Csf1, Csnk1e, Dcaf1, Ddn, Dio2, Dlg3, Dnmt3l, Dsp, Dstyk, Dusp3, Dynlt5, Eaf1, Ece1, Eeig2, Egln1, Elane, Endod1, Epop, Ern1, Fam174b, Far2, Fcgr3, Fkbp11, Flcn,
Flt1, Flt3, Fosl2, Frat2, Frs2, Gab1, Gapt, Glrx, Gm4202, Gm8325, Gpx3, Gramd1b, Gramd4, Gstm1, Hdac7, Hdc, Hip1, Hmces, Hp1bp3, Hsd17b1, Hsdl2, Hspa2, Il31ra, Iqgap2, Itga1,
Itgb7, Itih5, Kcna3, Kcng2, Kdm2b, Kif1b, Klf10, Klf5, Klf9, Klhl21, Lair1, Laptm4b, Lonrf1, Lonrf3, Lpar2, Lpo, Lratd2, Lsm11, Ly6c1, Macroh2a1, Man2a2, Map3k20, Map3k6, Mast2, Matk,
Matn2, Mcf2l, Mef2c, Mef2d, Mepce, Mgam, Mgat5, Mgst1, Micall1, Mid1ip1, Milr1, Mmp19, Mmp28, Mpeg1, Mpo, Mtfr2, Mylk, Nav2, Ndst1, Niban2, Nkg7, Nrxn1, Nt5e, Nudt4, Nxn,
Or10ad1b, Otud1, P2ry1, P3h1, Pbx3, Pcdh7, Pcp4l1, Pdf, Pdlim1, Penk, Pgcka1, Pgd, Phf2, Phka2, Phlpp2, Pitpnm2, Plekhh2, Pou2f2, Ppm1e, Ppp3ca, Prkar2a, Prpf3, Prr19, Prtn3, Pstpip2,
Ptgr1, Ptprs, Ptpru, Pwwp2b, Pycr1, Rab32, Rabgap1l, Rcor1, Reep6, Retsat, Rev1, Rflnb, Rhobtb2, Rhoj, Rhou, Rnf144b, S100a10, Scarb1, Scmh1, Scp2-ps2, Selenom, Serpina12, Serpinb1a, Sesn2, Sgpp1,
Sh3rf1, Shroom2, Sigmar1, Slc12a4, Slc22a3, Slc25a37, Slc35e4, Slc36a1, Slc36a2, Slc4a8, Slc7a6, Lat2, Slco4a1, Slpi, Socs7, Sord, Sort1, Specc1, Srgap3, St14, St8sia4, Stxbp6, Syne3, Tap2, Tbc1d2,
Tcam1, Thbd, Thra, Tifab, Tln2, Tmem119, Tmem145, Tmem201, Tmem229b, Tmt1a, Tnfrsf13b, Tnrc18, Tob2, Tpcn1, Trim16, Trim45, Tspo, Unc119b, Vdr, Vit, Wwc2, Ybx3, Zfp219, Zfp609, Zscan29

Down-regulated or lower (250):
Pex16, Cadm3, Tbrg1, Ly6e, Psme2, Tk1, Aif1, Cstb, Bcl2a1a, Pgrmc1, B2m, Spata6, Irf7, Ralgds, Nipal3, Ffar2, Xlr4c, Chka, Als2cl, Sh3pxd2a, Trps1, Nusap1, Ell2, Apobec1, Gbp6,
Fbxw17, Trim30a, Aoc1, St6galnac1, Oasl1, Il4i1, Dgat2, H2-K1, Afap1l1, Gdpd5, Cd74, Cyth1, Zfp467, Prkar1b, Ldlr, Pde4b, Jade2, Epha7, Lgals3bp, Lpxn, Plgrkt, Ldhb, Hsh2d, Csprs, Pfkm,
Six1, Mycl, Xaf1, Trp53i11, Psd, Sbf2, Stap1, Pld2, Chst15, Krt23, Mndal, Oas2, Irf9, Mvp, Casp4, Dhx58, St6gal1, Birc2, Cd55, Hexim2, Map3k14, Podnl1, Tesc, Napsa, Phgdh,
Ccl19-ps4, Micall2, Parp14, Pdgfa, Oas1a, Arhgef40, Ifi27l2a, Muc20, Cep162, Ifi27, Poglut3, Zfp804a, Pde8a, Dst, Pde4dip, Dnmt3a, Clec5a, St8sia1, Rnf19b, Igsf6, Slc43a3, Ackr1, Tmem176a, Gstt1, Aspa,
Il22ra2, Hsd17b14, Tbc1d10c, Esyt2, Shisa5, Ciita, Ly6i, Gnb4, Rasip1, Plxna1, Cd52, Nuak1, Relb, Stimate, Osbpl3, Ifnlr1, Cbx7, Uba7, Icam1, Ifi30, Sh3bgrl3, Aldoc, Smoc1, Irak3, Ak2,
Kalrn, Slc6a20a, Gata2, Stap2, Asb8, Ifih1, Ltb, Mras, Ankrd27, H2-Ab1, Slco3a1, F7, Oas1g, Bcas1, Trim30d, Cntnap1, Afmid, Rpia, Ltbp2, Samd9l, C3, Col6a3, Dlk1, Ccl19, Slc6a13,
F5, Il12a, Fnbp1l, Grap, Ccl5, Abcc1, Lypd6, Gpr55, Serpina3g, Nadk, Mtcl2, Col4a5, H2-Aa, Vav2, Tmem131l, Ptpn22, Trim29, Vcam1, Nfkbie, Thy1, Tnfaip3, Cd96, Ms4a6b, Arl5c, Plscr1,
Enpp2, Xrcc5, Rrad, Nfkb2, Dpysl2, Azin2, Ift80, Chd9, H2-Eb1, Ccr10, Iglc2, Satb1, Calcrl, Spib, Tcf3, Cep70, Plxnc1, Inf2, Pdzrn4, Cnbd2, Kctd19, Zdhhc2, H2-Oa, Birc3, Cplx2,
Slamf8, Mink1, Zmiz2, Plcd3, Cirbp, Nfkbia, Ifi203, Il2rg, Man1a, Hmcn2, H2-Q4, Fas, Rtp4, Slc39a4, Rigi, Sri, Pea15a, Ryr3, Cdyl2, Lpcat2, Mreg, C1rl, Spns3, Trim34a, Nrg4,
Bbx, P2rx4, Dscam, Cep85, Cd80, Hebp1, Apobec3, Schip1, Trim7, Parp12, Llgl1, Ahctf1, Ddx60, Oasl2, Ccdc122, Phc1, Il27ra, Pkig, Me3, Epsti1, Tyk2, Myo1h, Hvcn1, Acacb, Rogdi
